Set: Uhrf2 Local 5-Methylcytosine Seizures GSE98360 1
Species: Mus musculus
Database: Enrichr library RNAseq Automatic GEO Signatures Mouse
Study: GSE98360
Set type: genes differentially expressed between conditions of a GEO RNA-seq study

Up-regulated or higher (250):
6430548M08Rik, Abr, Actn1, Acvr1, Adcy5, Agfg2, Agmat, Agpat4, Ajap1, Aldoa, Amph, Ankrd33b, Anp32a, Ap1s1, Ap2b1, Arhgef7, Arl4d, Bag5, Baiap2, Baz1a, BC022687, Bcat1, Bcor, Bcr, Bdnf,
Blnk, Brinp1, Ca12, Camkk1, Cavin1, Ccnf, Ccsap, Cdh22, Cdkn1a, Cebpb, Cenpa, Chga, Chgb, Chst11, Chst15, Cmip, Cntn3, Coa7, Comt, Coro1c, Cracdl, Crip2, Crtac1, Crybg2, Cux2,
Cxxc5, Ddi2, Ddx4, Dlgap3, Dlgap4, Dmp1, Dok7, Dpm3, Dpy19l3, Drd1, Drd4, Dusp14, Dusp2, Efcab6, Efhd2, Efna3, Egr3, Ehd3, Emx1, Ets2, Etv3, Evpl, Faxc, Fem1b, Fgf3,
Fkbp5, Fmnl1, Fndc9, Fosb, Gadd45b, Galnt14, Gdap1l1, Gdpd5, Gfra2, Gga2, Glce, Glipr1, Gm20604, Gm3488, Gnb5, Gpc1, Gpd1, Gpnmb, Gse1, Gsg1l, Hapln4, Homer1, Hpcal4, Hsph1, Htr6,
Ier5, Igfbp6, Igsf9, Inhba, Ipo5, Iqsec3, Islr2, Itpk1, Jsrp1, Kcnc4, Kcnd3, Kcnh1, Kcnip1, Kcnip3, Kcnj11, Kcnj4, Klf10, Klf9, Klhl2, Klhl29, Klhl3, Klhl40, Krt2, Krt6a, Ldha,
Lingo1, Lingo3, Lipg, Lmo7, Mapk4, Metrnl, Mgat3, Myadm, N4bp3, Nefl, Neurod2, Niban2, Nol4l, Nos1ap, Nptx1, Nptx2, Nptxr, Npy, Nrn1, Nrp1, Nrp2, Nt5dc3, Ociad2, Pcdh1, Pcdh8,
Pdgfb, Pdyn, Pdzd2, Penk, Pgam1, Pgbd5, Pip4k2c, Pitpnm2, Plac9, Plpp4, Pmepa1, Ppm1h, Ppp1r1b, Ppp1r37, Prex1, Prkab2, Prkar1b, Prmt8, Ptgs1, Ptgs2, Ptprf, Pxdn, Pxylp1, Rab11fip3, Rab15,
Rab43, Rad21l, Rai1, Rap1gap, Rara, Rasl10a, Rbbp7, Relb, Rgs2, Rheb, Rilpl1, Rimbp2, Rprml, Rps16-ps2, Rps6ka2, Rrad, Rtn4rl1, Rtn4rl2, Scarb1, Schip1, Scrt2, Sdk2, Sema4a, Serpina3n, Sertad1,
Sertm1, Sgk1, Sh2d5, Skil, Slc23a3, Slc24a4, Slc25a44, Slc4a11, Slc6a17, Slc6a8, Slc7a14, Slc7a4, Smad3, Smap2, Spns2, Srxn1, Sstr2, Stx1b, Sulf2, Sult2b1, Sv2c, Synpo, Tacc1, Tamalin, Tanc1,
Tbc1d10a, Tesc, Tmem198, Tmem275, Tpm1, Trip10, Trnp1, Trp53i11, Tsc22d1, Tspan5, Ttll11, Twf2, Tyro3, Ubtf, Uhrf2, Vgf, Wfs1, Wipf3, Wnt10a, Wnt9b, Ywhag, Zbtb1, Zdhhc22, Zfpm1, Zmiz1

Down-regulated or lower (250):
0610030E20Rik, 1700109H08Rik, Abca8b, Abhd18, Acvr2a, Afap1l2, Akap7, Akap8, Amy1, Ankrd53, Aopep, Apcdd1, Appl2, Arb2a, Arglu1, Arnt, Asrgl1, Atp11b, AW549877, B3galt2, BC030499, Ca5b, Calr4, Carmil1, Cc2d2a,
Ccdc33, Ccnl1, Ccnl2, Ccp110, Cdk5rap2, Cdon, Cep192, Chuk, Cmah, Col23a1, Colec12, Cpne3, Ctxnd1, Cxcl12, Cxcr2, Cyp7b1, Cyth1, Dab2, Dcaf15, Dennd2b, Dhtkd1, Dhx33, Dnaaf9, Dsp, Dusp11,
Ednrb, Eml6, Etnppl, Faah, Fam177a, Fam241b, Fat4, Fbxl12, Fermt2, Fgf10, Flnb, Fnbp1, Fra10ac1, Fubp1, Fyco1, Gabpb2, Gale, Gja1, Glrx2, Gm15446, Gm21244, GM28048, Gm28362, Gm42669, Gm42927,
Gm43720, Gm44578, Gm45140, Gm5380, Gm8108, Gm9385, Golgb1, Gria4, Grik2, Grk1, Grk3, Gvin4, Hexd, Hif1an, Hook3, Hps1, I830077J02Rik, Ifi203, Ift38, Igfbp5, Il20rb, Ints2, Ints6l, Ipo9, Itga4,
Itga7, Itga8, Itgam, Kctd12b, Kmt2c, Leng8, Lpar4, Lratd2, Luc7l2, Luc7l3, Lypd6, Lysmd3, Lysmd4, Map2k5, Map4k4, Mboat1, Mdn1, Med12, Mier1, Mkx, Mmaa, Atr, Mmp2, Mndal, Mrps10,
Msantd2, mt-Nd5, Mtmr10, Naalad2, Ndst3, Nktr, Npy2r, Nrbp2, Nrk, Nvl, Nxpe4, Omd, Or51ab3, P2ry12, Palmd, Pcdhb21, Pde3b, Phf11c, Pigb, Plaat3, Plac9, Plscr2, Plxdc2, Pnisr, Potefam3a,
Ppfia1, Ppil6, Prdm8, Prex2, Prom1, Prpf4b, Prrg1, Ptprz1, Pus7, Pxn, Rab3d, Rbm25, Rbm3, Rbm33, Rbm5, Rev1, Rgs5, Ric1, Rnf13, Rnpc3, Rpl17-ps8, Rpl23a-ps3, Rpl5, Rsu1, Rufy2,
Sapcd1, Sat1, Sec24a, Septin2, Setd6, Sfswap, Slc1a3, Slc25a27, Slc35a1, Sat2, Slc39a8, Slco1c1, Slf2, Slitrk2, Smg1, Sned1, Snhg11, Sp6, Spag5, Spata6l, Sppl2a, Srek1, Srrm1, Srrm2, Srsf11,
Srsf2, Srsf5, Srsf6, Stard9, Svep1, Tatdn3, TAZ, Tek, Tet1, Tet2, Thoc2, Tia1, Tial1, Tle2, Tmem131l, Tmem243, Tnc, Tob1, Tor1b, Tpcn2, Tprkb, Trim59, Tspan2, Ttc14, Ttll4,
Tyk2, Ugdh, Usp40, Usp48, Utrn, Vmn2r84, Vps54, Vstm2a, Washc2, Wdr90, Wdr97, Xntrpc, Zbed6, Zbtb20, Zfp1006, Zfp217, Zfp329, Zfp366, Zfp445, Zfp457, Zfp46, Zfp488, Zfp740, Zfp932, Zic3
